# STAT3 KO MOUSE GSE38375 CREEDSID GENE 2479 UP

Organism: Mus musculus (genes given as human orthologs)
Source: ChEA3 benchmark signatures
Content: genes that go up after a single transcription factor is knocked out, knocked down or overexpressed (GEO study)

Genes (268):
ABRAXAS2, ACTB, ACTN1, ACTN4, ACTR3, ANKRD13A, AP1B1, APLP2, ARHGAP45, ARHGDIA, ARHGEF1, ARID1A, ATP11B, ATP6V0C, ATXN7L3, B2M, BACH2, BTG1, CALR, CANX, CAP1, CBFB, CBLB, CD3E, CD69,
CD74, CD82, CDC42SE2, CDK19, CFL1, CHTF8, CLINT1, CNOT1, CNOT6, COPA, CPNE1, CTBP1, CTDSP1, CTSD, CTSS, CXCR4, CYFIP2, CYRIB, DCTN1, DDX5, DENND5A, DGKA, DHX15, DNAJC7, DOCK11,
DOCK2, DUSP2, EEF1B2, EEIG1, EGR1, EIF1, EIF4A2, EIF4G2, EIF5A, ELP2, EP300, ERO1A, ETS1, EZR, FAM107B, FAM169BP, FAM78A, FOS, FTH1, FYB1, G3BP1, GBP2, GDPD3, GIMAP8, GLYR1,
GNAI2, GPSM3, GRAMD1A, GRIPAP1, GRK2, GSK3A, GSTP1, HNRNPA2B1, HNRNPH1, HNRNPK, HNRNPM, HNRNPU, HNRNPUL1, HP1BP3, HSPA5, ICE1, IKBKE, IKZF1, ILK, INO80, IRF1, IVNS1ABP, JAK1, JAK2, JCHAIN,
JUND, KDM2B, KDM3A, KLF2, KMT2A, KMT2B, LAT, LBR, LCP1, LFNG, LPXN, LY6E, MAP4K2, MATR3, MBNL1, MCL1, MEF2D, MINK1, MKNK2, MORF4L1, MSN, MTM1, MYB, MYCBP2, MYH9,
NAE1, NFKB1, NFKBIA, NFKBID, NHERF1, NLRC5, NR4A1, NSMCE4A, NTMT1, NUP153, ODC1, OGA, OGT, OSBP, OXT, P2RY10, PCBP2, PCED1B, PCNX3, PDCD4, PIK3CD, PITPNM1, POLR2A, POU6F1, PPP1R18,
PPP2R5A, PRKCH, PRPF8, PSME2, PTPRC, QRICH1, RAB8B, RAD21, RANBP10, RASA3, RBM7, RC3H1, RELA, RELB, RETREG2, RILPL2, RNF111, RNF145, RNF213, RPL10A, RPL11, RPL13, RPL13A, RPL14, RPL21,
RPL22, RPL23A, RPL27, RPL27A, RPL32, RPL37A, RPL4, RPL7, RPLP2, RPS10, RPS13, RPS15A, RPS20, RPS21, RPS24, RPS27A, RPS28, RPS29, RPS4X, RPS7, RPS8, RPS9, S100A8, S100A9, S1PR4,
SASH3, SATB1, SELENOW, SENP3, SESN1, SETD1B, SETX, SF3B4, SHISA5, SIDT2, SKI, SKIL, SLC28A2, SLC38A2, SMAD4, SMAD7, SMAP2, SMCHD1, SNRNP200, SNX17, SPTAN1, SSH2, ST8SIA6, STAG2, STAT5B,
STK38, STK4, SUMO2, SVIL, TCF7, TDRP, TFF1, TGFBR2, TLE5, TMBIM6, TMEM123, TMEM131, TMEM234, TMEM64, TMSB10, TNFAIP3, TNFRSF4, TNIP1, TNKS2, TNRC6A, TOB2, TRAF1, TRIM28, TUBA1A, U2AF2,
UBALD2, UBC, UBE2N, UBP1, UBR4, VASP, VPS37B, WIPF1, XIST, XPO1, XPO6, YPEL3, YTHDC1, YWHAE, ZBTB18, ZFP36L1, ZFP36L2, ZHX2
